CPC002 VCAP 6H-wortmannin-10.0
Homo sapiens, Enrichr library LINCS L1000 Chem Pert

Set type: genes differentially expressed after treatment with a drug or compound
Resource: https://clue.io/

Up-regulated or higher (28):
- ABCA6 (ATP binding cassette subfamily A member 6)
- ADAR (adenosine deaminase RNA specific)
- AGO2 (argonaute RISC catalytic component 2)
- AKR1C3 (aldo-keto reductase family 1 member C3)
- ANK2 (ankyrin 2)
- ARID5B (AT-rich interaction domain 5B)
- BLOC1S1 (biogenesis of lysosomal organelles complex 1 subunit 1)
- CCNA2 (cyclin A2)
- CD200 (CD200 molecule)
- CDC45 (cell division cycle 45)
- FN1 (fibronectin 1)
- GHRHR (growth hormone releasing hormone receptor)
- HEMK1 (HemK methyltransferase 1, mitochondrial release factors N(5)-glutamine)
- HESX1 (HESX homeobox 1)
- IL6ST (interleukin 6 cytokine family signal transducer)
- ITPR1 (inositol 1,4,5-trisphosphate receptor type 1)
- JPT2 (Jupiter microtubule associated homolog 2)
- MPC1 (mitochondrial pyruvate carrier 1)
- NOL3 (nucleolar protein 3)
- NOTCH1 (notch receptor 1)
- PKIG (cAMP-dependent protein kinase inhibitor gamma)
- PPARG (peroxisome proliferator activated receptor gamma)
- PRKAR1A (protein kinase cAMP-dependent type I regulatory subunit alpha)
- SORBS3 (sorbin and SH3 domain containing 3)
- SYK (spleen associated tyrosine kinase)
- TP53BP1 (tumor protein p53 binding protein 1)
- XBP1 (X-box binding protein 1)
- ZWINT (ZW10 interacting kinetochore protein)

Down-regulated or lower (30):
ASF1A, CLN5, ADK, NR0B1, ENPP1, KCND3, APOC4, HLA-DRA, CORO1A, NOX4, KIF18B, CD14, BRCA2, CD163, GUF1, EED, FKBP4, MICALL1, CDC14B, METTL4, CALU, CTNND1, NR0B2, CTTN, APMAP,
ALPG, TMEM230, FAM120A, CXXC1, ERG
